Gene list: BRD-K38615104_-666_A375_6.0_h_10.0_um
Species: Homo sapiens
Database: Harmonizome dataset LINCS L1000 CMAP Signatures of Differentially Expressed Genes for Small Molecules
Set type: small molecule perturbation
Association: gene-small molecule associations by differential expression of gene following small molecule perturbation
Measurement: gene expression by L1000 assay

Increased expression (55):
- ESR1 (estrogen receptor 1)
- RGCC (regulator of cell cycle)
- KRT19 (keratin 19)
- FGG (fibrinogen gamma chain)
- 1060P11.3
- LGALS3 (galectin 3)
- CFH (complement factor H)
- SPINK1 (serine peptidase inhibitor Kazal type 1)
- TNS1 (tensin 1)
- ADIRF (adipogenesis regulatory factor)
- CFD (complement factor D)
- FGL2 (fibrinogen like 2)
- CLU (clusterin)
- NLRP2 (NLR family pyrin domain containing 2)
- KRT23 (keratin 23)
- GRB14 (growth factor receptor bound protein 14)
- RCAN2 (regulator of calcineurin 2)
- EGR1 (early growth response 1)
- CPM (carboxypeptidase M)
- GPX3 (glutathione peroxidase 3)
- ADH1C (alcohol dehydrogenase 1C (class I), gamma polypeptide)
- DPT (dermatopontin)
- CFB (complement factor B)
- AEBP1 (AE binding protein 1)
- MYH11 (myosin heavy chain 11)
- RSAD2 (radical S-adenosyl methionine domain containing 2)
- E2F2 (E2F transcription factor 2)
- COL1A2 (collagen type I alpha 2 chain)
- SSR4 (signal sequence receptor subunit 4)
- CDH1 (cadherin 1)
- PLAGL1 (PLAG1 like zinc finger 1)
- NPTX2 (neuronal pentraxin 2)
- LY6E (lymphocyte antigen 6 family member E)
- KRT8 (keratin 8)
- ADH1B (alcohol dehydrogenase 1B (class I), beta polypeptide)
- WSB1 (WD repeat and SOCS box containing 1)
- AREG (amphiregulin)
- ATF3 (activating transcription factor 3)
- XIST (X inactive specific transcript)
- GUCY1A1 (guanylate cyclase 1 soluble subunit alpha 1)
- CCL8 (C-C motif chemokine ligand 8)
- IFITM1 (interferon induced transmembrane protein 1)
- MFAP5 (microfibril associated protein 5)
- SST (somatostatin)
- AQP1 (aquaporin 1 (Colton blood group))
- AGR2 (anterior gradient 2, protein disulphide isomerase family member)
- DLK1 (delta like non-canonical Notch ligand 1)
- CD47 (CD47 molecule)
- C3 (complement C3)
- RNASE1 (ribonuclease A family member 1, pancreatic)
- FGFR3 (fibroblast growth factor receptor 3)
- CD24 (CD24 molecule)
- EGR3 (early growth response 3)
- LTBP1 (latent transforming growth factor beta binding protein 1)
- BTG2 (BTG anti-proliferation factor 2)

Decreased expression (79):
- ABL1 (ABL proto-oncogene 1, non-receptor tyrosine kinase)
- ACTN1 (actinin alpha 1)
- ADM (adrenomedullin)
- AGPAT5 (1-acylglycerol-3-phosphate O-acyltransferase 5)
- BAG3 (BAG cochaperone 3)
- BASP1 (brain abundant membrane attached signal protein 1)
- BIRC2 (baculoviral IAP repeat containing 2)
- BTG1 (BTG anti-proliferation factor 1)
- CCDC86 (coiled-coil domain containing 86)
- CCNB2 (cyclin B2)
- CDC25A (cell division cycle 25A)
- CEMIP (cell migration inducing hyaluronidase 1)
- CRK (CRK proto-oncogene, adaptor protein)
- CXCL8 (C-X-C motif chemokine ligand 8)
- DDIT4 (DNA damage inducible transcript 4)
- DKK1 (dickkopf Wnt signaling pathway inhibitor 1)
- DNAJB1 (DnaJ heat shock protein family (Hsp40) member B1)
- DUSP4 (dual specificity phosphatase 4)
- EIF5 (eukaryotic translation initiation factor 5)
- FABP5 (fatty acid binding protein 5)
- FEN1 (flap structure-specific endonuclease 1)
- FOSL1 (FOS like 1, AP-1 transcription factor subunit)
- GABRP (gamma-aminobutyric acid type A receptor subunit pi)
- GADD45B (growth arrest and DNA damage inducible beta)
- GRWD1 (glutamate rich WD repeat containing 1)
- GSDME (gasdermin E)
- H2AX (H2A.X variant histone)
- HOXA5 (homeobox A5)
- HSPA1A (heat shock protein family A (Hsp70) member 1A)
- HSPA8 (heat shock protein family A (Hsp70) member 8)
- IER3 (immediate early response 3)
- IRS2 (insulin receptor substrate 2)
- JADE1 (jade family PHD finger 1)
- JMJD6 (jumonji domain containing 6, arginine demethylase and lysine hydroxylase)
- KANK1 (KN motif and ankyrin repeat domains 1)
- KEAP1 (kelch like ECH associated protein 1)
- KRT14 (keratin 14)
- KRT17 (keratin 17)
- KRT6B (keratin 6B)
- KRT7 (keratin 7)
- KYNU (kynureninase)
- LDLR (low density lipoprotein receptor)
- MLLT11 (MLLT11 transcription factor 7 cofactor)
- MOK (MOK protein kinase)
- MRPS2 (mitochondrial ribosomal protein S2)
- NKX3-1 (NK3 homeobox 1)
- NR2F6 (nuclear receptor subfamily 2 group F member 6)
- NUP62 (nucleoporin 62)
- OXTR (oxytocin receptor)
- PATZ1 (POZ/BTB and AT hook containing zinc finger 1)
- PLAC8 (placenta associated 8)
- PLIN2 (perilipin 2)
- PRKCA (protein kinase C alpha)
- PRPF4 (pre-mRNA splicing tri-snRNP complex factor PRPF4)
- PTX3 (pentraxin 3)
- RGS2 (regulator of G protein signaling 2)
- RPS6KA1 (ribosomal protein S6 kinase A1)
- RRAS2 (RAS related 2)
- SAV1 (salvador family WW domain containing protein 1)
- SCAND1 (SCAN domain containing 1)
- SERPINB5 (serpin family B member 5)
- SLC1A1 (solute carrier family 1 member 1)
- SLC7A11 (solute carrier family 7 member 11)
- SMAD3 (SMAD family member 3)
- SOX9 (SRY-box transcription factor 9)
- SPOCK1 (SPARC (osteonectin), cwcv and kazal like domains proteoglycan 1)
- SPRED2 (sprouty related EVH1 domain containing 2)
- SRGN (serglycin)
- SSH1 (slingshot protein phosphatase 1)
- TEX10 (testis expressed 10)
- TIMM9 (translocase of inner mitochondrial membrane 9)
- TIPARP (TCDD inducible poly(ADP-ribose) polymerase)
- TLE1 (TLE family member 1, transcriptional corepressor)
- TM4SF1 (transmembrane 4 L six family member 1)
- TPX2 (TPX2 microtubule nucleation factor)
- TUBB2B (tubulin beta 2B class IIb)
- TUBB3 (tubulin beta 3 class III)
- TUBB4B (tubulin beta 4B class IVb)
- WWTR1 (WW domain containing transcription regulator 1)
